A549 FLUOROURACIL 100NM 24H
Homo sapiens, Enrichr library Sciplex Drug Perturbation Signatures 2025

Set type: genes differentially expressed after treatment with a drug or compound
Resource: https://jaspar.elixir.no/

Up-regulated or higher (500):
ABHD18, ACLY, ACOT7, ACTN1, ACTN4, ACTR1A, ACTR2, ADAM17, ADCY9, ADISSP, AFAP1, AGO2, AGTPBP1, AHCYL1, AKAP1, AKAP11, AKR1B10, AKR1C1, AKR1C2, AKR1C3, ALDH3A1, ALDH9A1, ALPK1, ANAPC11, ANKRD11,
ANKRD28, ANKS1A, ANXA1, ANXA2, AOPEP, AP1S3, AP2A1, APBA2, APRT, ARHGAP21, ARHGDIA, ARHGEF12, ARL4C, ARL6IP1, ARL6IP6, ASAP1, ATAD2, ATL2, ATP1B1, ATP1B3, ATP2A2, ATP2B1, ATP5F1A, ATP8B1, ATRX,
ATXN10, BAZ2B, BBIP1, BCL2L1, BCL2L13, BDP1, BICD1, BICDL1, BICRAL, BIN3, BLVRB, BMP6, BMPR2, BMS1, BRAF, BRD8, BRIP1, BRWD3, BUB1, CA12, CALR, CAMK2G, CASP8AP2, CCAR1, CCNB1IP1,
CCT3, CCT7, CDC73, CDK19, CDK6, CDKAL1, CELSR2, CENPE, CENPF, CENPP, CEP170, CEP290, CEP85, CFAP44, CFDP1, CHCHD3, CHD1L, CKAP4, CKAP5, CLASP2, CLPTM1, CMIP, CNIH1, CNNM1, CNOT10,
CNTN1, COG8, COL5A2, COLGALT1, COPE, CORO1B, COX6A1, COX8A, CTCF, CTNNA1, CUEDC1, CWC22, CYP24A1, DCBLD2, DDX23, DDX50, DENND1B, DENR, DERA, DHX32, DIAPH1, DIAPH3, DIXDC1, DKK1, DLG1,
DLG5, DLGAP3, DNAH14, DNAJC3, DNAJC5, DNM1, DNM2, DOCK10, DSG2, DSPP, DUSP5, DYNC2I1, ECHS1, ECI1, EFNA5, EIF2AK2, EIF3A, EIF5B, ELF3, ELMO1, ELOVL6, EMSY, ENO1, EPAS1, EPM2AIP1,
EPS15, ERCC1, ERICH1, ETNK1, EXOSC1, EYA4, FAM107B, FAM193B, FAM222B, FAM81A, FANCB, FBXO36, FKBP4, FLNA, FOXJ3, FOXK1, FOXK2, FRK, FRYL, FTL, GALM, GALNT18, GART, GCLC, GCLM,
GHDC, GMCL1, GNAQ, GOLGA2, GPHN, GPR135, GPRC5A, GPRC5C, GPRIN3, GPS2, GPX2, GRB2, GSTCD, GTF3C1, HDAC2, HDAC4, HEATR5B, HECW1, HELLS, HERC4, HIF1A, HMGN3, HNF1A, HNRNPUL1, HORMAD1,
HSP90AA1, HSPA4, HSPA9, HSPB1, HSPG2, HSPH1, IFT74, IGF2BP3, IGFBP4, IKBIP, ILRUN, ITFG1, ITGA6, ITGB1, ITGB5, ITSN1, KANK1, KARS1, KAT6A, KCMF1, KDELR1, KDM5A, KEAP1, KIF13A, KIF20B,
KIF21A, KIF2C, KIF3B, KIF5B, KPNB1, KRT18, KRT8, KTN1, LAMC1, LARP4, LCOR, LIMCH1, LMNA, LRIG3, LRP10, LRP5, LRP6, LRP8, LSM12, LYN, MACO1, MALT1, MAP4K4, MAP7, MAPK1IP1L,
MAPK3, MAPK9, MAPKAP1, MAPRE2, MBD4, MBNL1, MBNL2, MED13L, MED27, MEGF9, MEIS2, METTL2A, MGAT5, MGST1, MIDN, MPG, MPRIP, MRPL12, MRPL19, MRPS27, MSH2, MTG2, MTOR, MTPN, MYCBP2,
MYEOV, MYH10, MYL6, MYLK, MYO5A, MYO5C, N4BP2L2, NAA50, NAT8, NBAS, NCAPD2, NCEH1, NCKAP5, NDRG1, NDUFB10, NEDD4L, NEDD9, NF1, NFATC3, NIPA1, NQO1, NRCAM, NRG2, NSD2, NSD3,
NT5C3A, NUMA1, NUP210, OLA1, PA2G4, PACS1, PACSIN2, PAK4, PALB2, PARD3, PARVA, PBX1, PCCA, PCDHB11, PCNT, PCYOX1, PDCD6IP, PDE10A, PDE3A, PDE4B, PDE7A, PDIA6, PFN1, PHACTR4, PHC3,
PHF14, PHF20, PIGL, PKM, PKN2, PLCD3, PLCE1, PLD5, PLEKHA8, POLG2, POLR2L, PPIG, PPM1D, PPM1F, PPP1R7, PPP3CA, PPT1, PRAG1, PRDX4, PRKCE, PRKDC, PROC, PRPF38B, PRPF40A, PRRC2C,
PSMA3, PSMD8, PTGES2, PTMA, PTMS, PTPRA, PTPRM, RAB10, RAB33B, RAB35, RABEPK, RABGAP1L, RAD51B, RAI14, RAP1GDS1, RASA2, RASSF3, RBM15, RBM19, RDX, REEP4, RERG, RFX3, RHBDD2, RHEB,
RLF, RNASEK, RNF216, RNF220, RNF43, RNGTT, ROCK1, ROCK2, RPL26, RPL31, RPL34, RPL35, RPLP1, RPS17, RPS2, RPS20, RPS21, RPS29, RPS6KA4, RPS8, RSL1D1, RTN3, S100A10, SCAI, SCARA5,
SCMH1, SEC63, SEM1, SEMA3A, SET, SETX, SF1, SF3B2, SFPQ, SH3BP5, SHROOM3, SIK3, SLC16A5, SLC1A5, SLC35B2, SLC35F2, SLC38A10, SLC7A11, SLC7A5, SLTM, SMC1A, SMC4, SMIM14, SMIM44, SMYD3,
SND1, SNRPD2, SNTB2, SNX2, SP100, SPICE1, SQLE, SRP72, SSB, SSH2, SSRP1, STIP1, SUPT5H, SUZ12, SYNE2, TACC1, TANGO6, TASOR2, TAX1BP1, TBC1D20, TBC1D4, TBC1D8, TBCE, TEAD1, TGFBR2,
TGM2, THOC2, TJP1, TKT, TLN1, TMEM135, TMEM33, TMEM51, TMOD3, TMPO, TMTC2, TPI1, TPX2, TRIM28, TRIM44, TRPC1, TTC17, TTC28, TTF1, TTL, TUBA1B, TUBA1C, TUBB, TXN2, UBC,
UBE2R2, UBE3A, UBL4A, UBR3, UBXN4, UGDH, UMPS, USF3, USP13, USP37, USP48, VCP, VKORC1L1, VPS13B, VPS29, WDR54, WNK1, WNK2, WWTR1, YIF1B, YTHDC2, YWHAB, ZBTB4, ZMPSTE24, ZNF827

Down-regulated or lower (499):
AARS1, ABCC3, ABCC4, ABHD3, ABL1, ABLIM1, ABTB2, ACACA, ACBD3, ACER3, ACYP2, ADAMTS10, ADD3, ADGRA3, AFF4, AKAP12, AKAP13, AKAP9, AKT2, AKT3, ALPK2, ANAPC1, ANK3, ANKIB1, ANKRD33B,
AP2S1, AP3B1, APBB2, API5, APMAP, APP, ARHGAP10, ARHGAP5, ARHGEF28, ARID1B, ARID4B, ARIH1, ASAP2, ASH1L, ASPH, ATAD2B, ATE1, ATP11B, ATP11C, ATXN2, ATXN3, AUTS2, B4GALT1, BAIAP2L1, BBX,
BCAS3, BCR, BIRC6, BMERB1, BMPR1B, BNIP3L, BRWD1, BSG, BTAF1, BTG1, CAB39, CALM2, CALU, CAPN2, CBFB, CCDC47, CCNYL1, CCT2, CD55, CD99L2, CDK13, CDK7, CDKL5, CELF1, CHD4,
CHPT1, CLASP1, CLEC16A, CLIP1, CLU, CNKSR3, CNPY2, CNTNAP3B, COMT, COX5A, CPLANE1, CPPED1, CPT1A, CRK, CTDSPL2, CTTN, CUL2, CUL3, CUL5, CUX1, CYFIP1, CYRIB, DAPK1, DCAF5, DCDC1,
DDB2, DEAF1, DGKH, DHRS3, DHX8, DIP2B, DMXL2, DNAAF9, DNAJC22, DOCK1, DOCK5, DPEP2, DPY19L1, DTNB, DYM, DYNC1H1, EBF1, ECPAS, EEIG1, EML4, ENSA, EPC1, EPHB2, ERC1, ERP44,
EXOC6B, EZH1, FA2H, FAF2, FAM13B, FBXL20, FBXW4, FBXW7, FCHSD2, FER, FGB, FGD6, FIGN, FMNL2, FN1, FNDC3A, FNDC3B, FOSL1, FOXO1, FOXP1, FRMD3, FSTL4, FTO, GALNT15, GARNL3,
GARRE1, GATAD2B, GBE1, GCC2, GCNT3, GEN1, GGA1, GLG1, GLS2, GMDS, GOLGA4, GOLM2, GOSR1, GPATCH8, GPCPD1, GRIN2D, GSR, GTF2I, GTF2IRD1, H2AZ2, HADHA, HAVCR1, HDAC8, HDGF, HEATR1,
HECTD1, HELZ, HIBADH, HIP1, HIPK2, HNRNPC, ICE2, IDE, IGF2BP1, IGF2BP2, IGSF11, IMMP2L, IQCJ-SCHIP1, ITCH, ITGA3, ITGB1BP1, JMJD1C, JPT1, KDM6A, KHDRBS1, KIAA0319, KIF18B, KIFC3, KLHL20, KMT2C,
KYNU, LAMB1, LARGE1, LARP1B, LASP1, LATS1, LGR4, LIPH, LLGL2, LMAN2, LOC112694756, LONP2, LPCAT3, LPGAT1, LRBA, LRCH3, LSM14A, MACROD1, MAP3K11, MAPK6, MAVS, MBD5, MCTP1, MCU, MEF2A,
MELTF, METTL16, METTL2B, MFF, MICU1, MMAB, MNAT1, MORF4L2, MPZL1, MRPL13, MTCH2, MTCL1, MTUS1, MUC5AC, MUC5B, MYO19, MYO1B, MYO1D, MYO1E, MYO9A, MYOF, MZF1, NAA35, NBEA, NCOA1,
NCOA3, NDUFS1, NDUFS4, NEDD4, NEK7, NEO1, NFAT5, NFX1, NHS, NINL, NMT1, NPRL3, NRDC, NRP1, NTN4, NUP160, NUP54, NVL, OGA, OPA3, OPHN1, OSBP, OSBPL10, OTUD5, P3H2,
P4HB, PABPC1, PAIP2, PALLD, PAPPA, PARD3B, PARP4, PCDH9, PCDHB16, PCED1B, PCMTD1, PDE4D, PDE8A, PDLIM5, PEAK1, PEG10, PHF21A, PIBF1, PIR, PLCH1, PLEKHH2, PLPP3, PM20D1, PMEPA1, POM121C,
POTEF, POU2F1, PPARG, PPIB, PPM1H, PPP1R12B, PPP1R21, PPP1R9A, PPP2R2A, PPP2R5C, PPP3CB, PPP6R2, PPP6R3, PRKAA1, PRKCA, PRKCI, PRKCSH, PRKD2, PROCR, PRPF8, PSD3, PSEN1, PSMD5, PTAR1, PTGES3,
PTK2, PTP4A2, PTPN12, PTPRJ, PUDP, R3HDM2, RAB1A, RAB6A, RAB7A, RABEP1, RACK1, RAI1, RAP1B, RBBP5, RBFOX2, RBFOX3, RBM20, RBM3, RBM39, RBM6, RBPMS, RCOR1, RCOR3, REEP3, RETREG3,
RHOC, RHPN2, RILPL1, RMND5A, RNF13, RNF19A, RNF34, ROBO1, RORA, RPAP2, RPL13A, RPL14, RPL15, RPL18, RPL19, RPL23, RPL37A, RPL38, RPL6, RPS16, RPS18, RPS27A, RPS5, RPS6, RPS6KA3,
RPS9, SAP30BP, SCAF8, SCFD1, SDCCAG8, SEC14L1, SEC24A, SEPTIN9, SERBP1, SERINC5, SERPINE1, SESTD1, SETD5, SFXN5, SH3KBP1, SHANK2, SHMT1, SHTN1, SIDT1, SIPA1L1, SIPA1L3, SKAP2, SLC25A12, SLC35F3, SMAD3,
SMURF1, SNRNP200, SNRNP70, SNRPB, SNX29, SOBP, SOS1, SPATS2, SPG11, SPG7, SPRED2, SRBD1, SRFBP1, SRPK2, SRSF10, STAG2, STAT6, STK24, STRN, SUCO, SVIL, SYAP1, SYNRG, SYT1, TAF2,
TANC1, TANC2, TBL1X, TCF12, TCF25, TCF7L2, TCP11L1, TFDP2, TFPI, THSD4, THSD7A, TLE5, TLK1, TLK2, TM4SF1, TMC5, TMED10, TMEM184B, TMEM263, TMEM65, TMSB10, TNPO1, TNPO3, TNRC6A, TNRC6B,
TNS3, TP63, TPCN1, TPM4, TRA2A, TRAPPC12, TRAPPC9, TRIO, TRPC4AP, TUBB6, TUSC3, UBAP2, UBE2N, UBR5, UCK2, UPF2, USP32, USP34, USP36, USP53, UTP18, VCAN, VCL, VMP1, VPS13C,
VPS41, WDR26, WDR44, WDR62, WSB1, WWC1, XRCC5, YME1L1, YWHAE, YWHAQ, ZBTB20, ZC3HC1, ZCCHC10, ZCCHC8, ZFAND6, ZNF146, ZNF148, ZNF254, ZNF33A, ZNF367, ZNF43, ZNF518A, ZNF638, ZNF704
